Gene list: CPC010 MCF7 24H-BRD-A54632525-10.0
Species: Homo sapiens
Database: Enrichr library LINCS L1000 Chem Pert
Set type: genes differentially expressed after treatment with a drug or compound
Resource: https://clue.io/

Up-regulated or higher (79):
ABCF2, ACSF2, ACTG1, ADAMTS7, ADH5, ADRA2A, ADRA2B, AGPAT4, AKR1C2, APEH, APOE, ARID5B, ASRGL1, ATP11A, ATP6V0E2, BAG4, BOP1, C11orf71, C5, C6orf62, CA14, CACNA1I, CACNG4, CACNG5, CASP1,
CASP6, CBLL1, CCDC59, CCL18, CCL25, CD164, CD244, CDC14A, CDC25B, CDC45, CELF3, CENPS, CEP72, CEP83, CLDN7, COPZ2, CPN2, CRISP1, CSNK2A1, DGCR11, DNMT3L, ERG28, EYA2, FAIM, FAM53B,
FBXL12, GNL3L, GREM2, GTF2E2, GULP1, HNF4G, HOMER2, INF2, JPT2, LOXL1, NCK2, PPFIBP2, PPIA, PRCP, PRKAR1A, PRKAR1B, PROS1, PTK2B, RRP8, SHB, SLC27A3, SMC1A, SNCA, SORBS3, SPAG7,
STK10, TLCD3A, TRIM13, UBQLN2

Down-regulated or lower (33):
- ACAT1 (acetyl-CoA acetyltransferase 1)
- ADAM5 (ADAM metallopeptidase domain 5 (pseudogene))
- AMD1 (adenosylmethionine decarboxylase 1)
- ARL1 (ARF like GTPase 1)
- ATP2B2 (ATPase plasma membrane Ca2+ transporting 2)
- ATP6V1D (ATPase H+ transporting V1 subunit D)
- ATP8B4 (ATPase phospholipid transporting 8B4 (putative))
- CALCRL (calcitonin receptor like receptor)
- CALML4 (calmodulin like 4)
- CALML5 (calmodulin like 5)
- CD24 (CD24 molecule)
- CD8B (CD8 subunit beta)
- CDC16 (cell division cycle 16)
- CLNS1A (chloride nucleotide-sensitive channel 1A)
- DCAF16 (DDB1 and CUL4 associated factor 16)
- DOCK6 (dedicator of cytokinesis 6)
- EED (embryonic ectoderm development)
- ENOPH1 (enolase-phosphatase 1)
- GFI1B (growth factor independent 1B transcriptional repressor)
- GNA14 (G protein subunit alpha 14)
- GPLD1 (glycosylphosphatidylinositol specific phospholipase D1)
- GPRASP3 (G protein-coupled receptor associated sorting protein family member 3)
- GRM1 (glutamate metabotropic receptor 1)
- IL1R1 (interleukin 1 receptor type 1)
- INSIG1 (insulin induced gene 1)
- MPZL1 (myelin protein zero like 1)
- NR4A2 (nuclear receptor subfamily 4 group A member 2)
- NRG1 (neuregulin 1)
- PPP1R14B (protein phosphatase 1 regulatory inhibitor subunit 14B)
- PSORS1C2 (psoriasis susceptibility 1 candidate 2)
- PTPN21 (protein tyrosine phosphatase non-receptor type 21)
- RETREG2 (reticulophagy regulator family member 2)
- RNMT (RNA guanine-7 methyltransferase)
